Zatebradine
Homo sapiens, Enrichr library LINCS L1000 Chem Pert Consensus Sigs

Set type: genes differentially expressed after treatment with a drug or compound
Resource: https://maayanlab.cloud/sigcom-lincs/#/Download

Up-regulated or higher (248):
ABCA1, ABHD17A, ACAT1, ADA, ADAM12, ADD3, ADRB2, AKR1C3, ALDH1A1, AP2B1, ARHGEF3, ARID5B, ARPC1A, ASPH, ATP5F1C, ATP6V0E2, ATP6V1D, AURKB, AZGP1, B3GNT2, BAALC, BBOF1, BCL6, BLNK, BSG,
BSPRY, BTG2, BUB1, C1RL, CA12, CADM1, CALM3, CAPZB, CCDC86, CCNB1, CCNG1, CD48, CD59, CD74, CDC34, CDCP1, CDK16, CEP68, CETN2, CKB, CLNS1A, CNN2, COL4A5, CORO1C, CPA3,
CPD, CRK, CTSZ, CUL1, CXCL5, CYP4B1, DCUN1D4, DEPTOR, DHRS9, DIXDC1, DLAT, DLD, DNMT3B, DNTT, DONSON, DUOX2, DYNC1I2, ECHDC1, EGFL6, EIF2S3, EIF5A, ELAVL1, EMX2, ENO2, EPB41L4B,
EXOC5, EXPH5, EYA2, FABP5, FAM110B, FAM50A, FASTKD1, FBLN1, FBN2, FGF2, FHL1, FIS1, FOXD1, FST, GALNT14, GDI2, GLA, GLUL, GM2A, GNAS, GPI, GPM6B, GPRC5A, GPX1, GSN,
GSR, GYS1, HACD3, HAT1, HDDC2, HDHD3, HEY1, HK2, HLA-DRA, HOOK2, HOXB2, HSPA14, ID1, ID3, IDH3A, IFI16, IFITM1, IFITM3, IKZF1, IL7R, ITGA6, ITPKB, JCHAIN, KCNJ15, KCTD14,
KIF2A, KLHL3, KPNA4, KRT19, LIMA1, LITAF, LMNB1, LOX, LPAR6, LRRN3, LSP1, LTF, LYZ, MAN1C1, MBP, MDFIC, ME2, MECOM, MET, MKNK2, MSH2, MSH6, MSRB1, MTF2, MYBL2,
MYO1B, MZT2A, NARS2, NCAM1, NEBL, NGRN, NLRP2, NMB, NME4, NOSIP, NYNRIN, P4HTM, PAK1, PCOLCE, PDHA1, PDXK, PEA15, PEBP1, PF4, PHKA1, PIGR, PIK3IP1, PILRB, PIP, PIP4K2B,
PIP5K1B, PITPNC1, PLEK2, PLEKHJ1, PLIN3, PLK2, POLR2I, PPBP, PPIF, PPP2R5E, PRDX2, PRKAG2, PRMT1, PRRX1, PSMD10, PTBP3, PTPN4, PWP1, QDPR, R3HDM4, RAB11FIP1, RAI14, RGS13, RHOB, RHOBTB3,
RND3, RPP38, SCGB1A1, SERPINB9, SFRP1, SIRT3, SLC19A1, SLC25A12, SLC6A8, SLC7A6, SMAD1, SMARCA5, SORL1, SPTBN1, SRC, SRSF1, STUB1, STXBP6, TAGLN2, TCF4, TCN1, TF, TGFBI, TIMM13, TLE5,
TMEM259, TNFSF10, TRAF3IP2, TSPAN1, TSPAN13, TUBB3, TUBGCP4, TXNL4A, UBE2E3, UBE2G2, UBE2M, UGP2, USP34, WFDC2, YWHAE, ZBTB18, ZFP36L2, ZKSCAN1, ZNF232, ZNF586, ZNF91, ZSCAN18, ZWILCH

Down-regulated or lower (248):
ABAT, ABCA12, ABCC4, ACTA1, ADGRF5, ADGRG2, ADGRG6, ADIRF, AGTR1, AHNAK2, ALDOB, AMIGO2, AOC1, AOPEP, AOX1, AQP3, ARG1, ARHGAP29, ATP10D, ATP1A1, ATP2B1, BBOX1, BCHE, BEX3, C2,
C2CD5, C7, CALML5, CAPN2, CAST, CD83, CDC45, CDH11, CELSR2, CHODL, CHST15, CLEC11A, CLGN, CLIC1, COLEC11, COMP, COMT, CP, CPS1, CRISP3, CSGALNACT2, CST3, CTH, CTSL, CYP1B1,
CYP26B1, CYP39A1, CYP3A5, DDIT3, DDX3Y, DDX42, DDX60, DES, DHCR24, DKK1, DKK2, DNAJA3, DNAJC12, DPP4, DPYD, DPYS, DSC1, DSG1, DSP, EDEM1, EFNB2, EGR2, EGR3, EIF1AY, ENPEP,
ENPP1, EPHA4, EPHX2, EPS8, ERBB2, EREG, ETS2, FABP1, FILIP1L, FLG, FMO1, FN1, FRZB, FXYD6, GBA3, GCH1, GLO1, GREB1, GULP1, HAL, HBEGF, HERC6, HERPUD1, HLA-DOB, HMGCS1,
HNMT, HOXC6, HOXD1, ICAM2, IFI27, IFI6, IGFBP1, IGFBP2, IGFBP5, IL7, IRS2, JAG1, JMJD1C, JUP, KDM5D, KIF1A, KLF4, KLHL41, KLK10, KLK5, KLK6, KLK7, KRAS, KRT1, KRT10,
KRT15, KRT16, KRT17, KRT23, LACTB2, LAMP5, LCE2B, LDB3, LGR4, LIMCH1, LY6E, MAF, MAFB, MANSC1, MAP7, MCOLN1, ME1, MGP, MSLN, MSRA, MUC5B, MYBPC2, MYH11, MYH3, MYL1,
NDRG1, NEFH, NNMT, NPAS2, NPY, NPY1R, NR2F2, NRP1, NSG1, NT5E, ODC1, OSBPL10, PAPSS2, PCDH9, PCK1, PDLIM3, PEG3, PENK, PER2, PERP, PHLDA1, PHLDA2, PIPOX, PKP1, PLAT,
PLN, PLPP1, PMEPA1, PNMA2, PRKAR2B, PRUNE2, PSPH, PTGIS, PTPN13, PTPRN2, PTX3, PUF60, R3HDM2, RABGGTB, RAMP1, RAPGEF5, RNASE1, RNASE6, ROBO1, RPS4Y1, RTN1, S100P, SCPEP1, SCRG1, SEC24D,
SEC31A, SERPINB5, SERPINE2, SLC16A6, SLC19A2, SLC3A1, SLC4A4, SLC75A1, SMPDL3A, SNAI2, SOX9, SSPN, SST, ST6GALNAC5, STAR, SUCO, SYNM, SYT1, TCF21, TGFA, THBS1, TIMP1, TLR4, TM4SF20, TMEM100,
TMEM176A, TMEM176B, TMOD1, TMSB15A, TNNC2, TNNI2, TOM1L1, TRPS1, TSPAN12, TSPAN8, TSPYL5, TTN, TUBB6, TUBGCP3, TYRP1, UBR4, UFM1, VAV3, VCAM1, VEGFA, VPS28, WASHC4, WT1
